Organism: Homo sapiens
Source: Enrichr library RNAseq Automatic GEO Signatures Human
Set type: genes differentially expressed between conditions of a GEO RNA-seq study

Up-regulated or higher (249):
ABCB1, ABCC9, ABLIM1, ABTB3, AC255361.1, ADCY1, AHNAK, AKAP12, AL513412.1, AL589743.1, ALDH1A2, AMOT, AMPH, ANK2, ANPEP, ARFGEF3, ARID3B, ASNS, ASXL3, ATP6V1G2-DDX39B, ATP8A1, AUTS2, BACE2, BCL6B, BCOR,
BEX2, BEX4, BMP2, BMP7, CA2, CACHD1, CACNA2D3, CADM1, CAMKV, CBS, CCDC80, CCND2, CD24, CDCP1, CDHR1, CDS1, CDX2, CELF2, CH17-264B6.4, CHDH, CKB, CKMT1A, CKMT1B, COBL, COL2A1,
CPE, CPVL, CSRP2, CTSC, CTSF, CXADR, CYFIP2, CYP2R1, DACH1, DAPK1, DASS-161H22.6, DIS3, DMKN, DPYSL5, DSP, DUXAP9, DYNC1H1, EDIL3, EFNB2, EGFR, EN2, EPB41L3, EPGN, EPHA7, ESM1,
EYA1, EYA2, EYA4, F3, FAM89A, FARP1, FAT3, FGFR2, FHL1, FLNC, FN1, FOXC1, FRAS1, FREM2, G0S2, GAL, GAS1, GATA4, GFRA1, GGT7, GJA1, GLA, GLB1L2, GLDC, GPC3,
GPC4, GRB10, HEATR1, HEY1, HIPK2, HMGA2, HOOK1, HOXA10, HOXA13, HOXA5, HOXB9, HOXC9, HOXD10, HOXD11, HOXD13, HS6ST2, HSPA1B, HTATIP2, IGFBP3, IGFBP5, IGSF3, IRS4, KCNB2, KCNK2, KCNQ2,
KCTD12, KDM6A, KIF1A, KLF9, LAMA1, LAMC1, LEF1, LIN28B, LMO4, LONRF2, LPP, LRRC8B, MAF, MAP7D2, MARK1, MATK, MBNL3, MLLT3, MMP1, MOK, MOXD1, MTARC1, MTCL3, MTUS1, MYCBP2,
NALF2, NAV3, NBPF19, NCAM1, NEFL, NEFM, NEO1, NPTX1, NRN1, NSFP1, NT5E, ONECUT2, P2RY1, PARM1, PARP1, PAX3, PAX6, PBX1, PCDH10, PCDH7, PDZRN3, PELI2, PGBD5, PHGDH, PHYHD1,
PLAC8, PLCB1, PLS3, PMAIP1, PODXL, PODXL2, POU3F2, POU3F3, PPP1R14C, PRAME, PTPN13, PTPRB, QNG1, RADX, RASEF, RASGEF1A, RGS16, RIMS4, RNF128, RP11-468E2.2, RP3-403A15.5, RP5-850E9.3, RP6-24A23.6, RPRM, RPS6KA2,
SALL1, SALL3, SCD, SELENBP1, SEPTIN3, SERPINB2, SESN3, SHISA2, SIPA1L2, SLAIN1, SLC13A3, SLC16A10, SLC1A3, SLC35F1, SLC43A3, SLC44A5, SLC6A15, SLIT2, SMIM10L2A, SOX4, SPEN, SPINT2, STEAP3, SULF2, SYK,
TBC1D4, TC2N, TEX15, TMEM47, TMSB15A, TNC, TNIK, TPRXL, TRIM9, TSC22D3, TSPAN7, UNC5C, UNCX, USP9X, VCAN, VGLL3, ZBED10P, ZBTB45P2, ZCCHC12, ZNF215, ZNF503, ZNF521, ZNF608, ZNF704

Down-regulated or lower (250):
MEST, KRT8, CCDC50, SNX19, PPP2R2C, TRAF2, TOX, MAB21L2, MTND1P23, TADA3, MGARP, CENPA, RPL38, WNT3, ERAP2, IL17RA, SPINK6, TSNARE1, MGMT, EMP1, RP11-822E23.6, HLA-E, CCDC74B, NRBP1, PLP2,
STMN3, IFI30, ID3, CDRT4, MT-ND6, KCNIP3, MCAM, CCDC152, KCNJ12, DMD, TSKU, EFEMP1, KIAA0319, SPOCK1, MYADM, CD1D, ALDH3B1, KRABD1, NAP1L3, MKX, CXCL12, GP1BB, RTN4RL1, IFITM3, DYNC2I2,
RPL8, VSIR, TMEM9B, ID1, CTSZ, H2AC6, C2orf72, GINS3, LGALS1, RGS19, GATA3, CFDP1, LDHA, GULP1, NBL1, TFAP2C, LPAR4, SNRNP25, SSBP4, LHX1, LGALS3BP, ZNF558, JDP2, GET3, RBP7,
ANXA8, UNC13C, DKK1, FABP5, TNFRSF12A, RPS20, ZNF700, RNF150, DERL1, LY6E, TRIP10, NAA38, DNAJC1, BLOC1S5-TXNDC5, CDH13, ARFRP1, RP5-864K19.6, CAVIN3, LYPD6B, CTC-432M15.3, COL5A1, RPL13A, GRAMD4P3, THSD1, AIP,
AR, H1-2, GPRC5B, PEDS1-UBE2V1, RP11-2C24.9, SACK1A, PCDHB3, RPL9P8, HSPB1, LIMA1, NEK7, STAT5A, TRIM47, EPS8L2, HEXIM1, SPARC, SEPTIN5, MMP15, HLA-A, DPYSL3, FAM234A, TENM2, MTND2P28, FMNL1, C1R,
CRLF1, AKAP10, SGCZ, MYCT1, CD70, ZFP41, PRR16, TSPOAP1, RNH1, SPDYE2, DLX4, IGFBP7, RPS10-NUDT3, GPRC5A, SLC75A1, FSTL3, THY1, GATA5, MC1R, RAB3IL1, GFPT2, CEND1, MAGEE1, EEF1A1, PTP4A3,
MTRNR2L8, CACNG4, SLC16A3, NFKB2, PPP1R16A, GPRC5C, S100A11, CCDC74A, LPAR1, HOXB7, TRIM6-TRIM34, MTRNR2L12, C19orf33, CHD5, THAP12P8, CLU, SEPTIN9, RPL26, RSPO4, KLF2, JUND, MTRNR2L1, CLIC1, CARHSP1, STEAP1B,
RPLP1, SH3BGRL3, S100A6, APOLD1, BAIAP2, MTATP6P1, OLR1, LMO7, DEF8, DOC2B, VIM, MT-CO2, COL5A2, PTMS, EZR, EFS, PCDHGA7, ARPC4, RUNX3, RP11-146B14.1, UBE2Z, C8orf58, ANXA8L1, YJEFN3, SLX1B,
DCHS1, MELTF, PFKP, ALDH1A1, CAVIN1, SULT1A1, MRAS, DHRS2, MT2A, GIPC1, SCG2, F8A1, MYH14, PKM, DDX39A, CFAP91, PGK1, HSPA2, RPL37, MT-ND3, GABARAPL2, RPS21, TTYH2, NFKBID, HCLS1,
PDZD4, HVCN1, TK1, VCF1, GDI2, DCLK1, ICAM1, NNMT, CPA4, TRHDE, C19orf38, ALKBH7, MT-CO3, CXCL8, SYCP2, P3H2, ZFP3, PIANP, TCN2, SLCO3A1, SLC30A3, ADGRE5, IGF2, RPLP2, CDKN2C

Gene set: Change Htr8 Svneo Plac8-Egfp GSE105783 1
Study: GSE105783
